# Tofacitinib_Hs 766T

Organism: Homo sapiens
Source: Harmonizome dataset Tahoe Therapeutics Tahoe 100M Perturbation Atlas
Set type: drug perturbation
Association: gene-drug perturbation associations by differential expression of gene following drug perturbation
Measurement: gene expression by RNA-seq

Tofacitinib perturbation in Hs 766T cell line (Tahoe Therapeutics)

Increased expression (100):
ARHGAP29, DST, SMAD3, VCL, MBNL1, AOPEP, GPRC5A, MYOF, NFAT5, HSD17B2, SH3PXD2A, FRMD6, FNDC3B, SEMA5A, MYH9, TXNRD1, ITGA6, PSD3, BLCAP, DIAPH3, DOCK5, MYO10, NRG1, CTNNAL1, OSBPL3,
AMOTL1, SLC4A7, BCL2L1, JAG1, KDM6A, DDAH1, CRIM1, CTNND1, MAP4K4, PCBP2, CENPF, KIAA1217, COG5, NCEH1, METTL15, FRYL, GRB10, LAMC1, TBC1D8, MAML2, RERE, RB1CC1, NBEA, DCBLD2, USP47,
MDM2, SPTBN1, DIDO1, NCOA3, TOP2A, BARX2, ATXN1, ITGB1, CEMIP, EXOC6B, SLTM, PRKDC, ASPH, PUM2, PRELID2, HELZ, ITCH, TOP1, PDLIM5, TFPI, VMP1, BCAR3, NHS, PHF20L1, LPAR1,
MECOM, IQCJ-SCHIP1, HMGA2, RBFOX2, EFNB2, FNIP1, KLF12, EGFR, TENT4A, ITPRID2, RICTOR, CHIC2, CAMTA1, PDE8A, SEC31A, ZFC3H1, MAST4, AP3B1, CREB3L2, SETX, SCFD1, TBL1XR1, MSN, HP1BP3, NIPBL

Decreased expression (100):
TIMP3, CD55, IL1RAPL1, MTSS1, B2M, NDRG1, IFIT2, IFITM1, EMP1, GAPDH, DDX60L, ALCAM, SAMD9, IFITM3, ENO1, RPS6, AHNAK, IFIT3, TMSB4X, LMO7, ABI3BP, IFI44L, RPS8, SP100, SULF2,
DPYD, S100A10, HLA-B, LDHA, PARP14, HLA-E, MT2A, ANXA1, ZMYND8, LRRFIP1, EIF2AK2, RIGI, TMSB10, TPT1, FLNB, STC1, PTMA, IFI6, PGK1, SCD, STAT1, ST3GAL6, OSMR, RPL37, PALM2AKAP2,
DOK5, IFI27, ZC3HAV1, IFI44, CLU, P4HA1, RAI14, H1-0, ATP1B1, NAV2, CDH11, IFI16, RPS21, RPS19, ZNFX1, LOC112694756, RPS13, S100A11, MX1, LY6E, PLSCR1, TRIM56, TGM2, PODXL, RPL12,
NFATC2, RPS25, S100A9, SQLE, RPS12, HELZ2, LMNA, EZR, MEF2A, KCNK1, CD9, SULF1, TPM4, ANXA2, RPL8, EPSTI1, MXI1, PRSS23, FTH1, SAMD9L, ANGPTL4, FTL, RPL35A, LDLR, HSPA5
